Organism: Homo sapiens
Source: Harmonizome dataset CM4AI KOLF21J CRISPRi Gene Perturbation Atlas
Set type: gene perturbation
Association: gene-gene perturbation associations by differential expression of gene A following perturbation of gene B
Measurement: gene expression by RNA-seq

Increased expression (261):
FZD9, YY2, PXDC1, DKK2, GDF5, CRIP1, PBOV1, TMEM176A, USP50, ZNF575, OVGP1, ASAH2, SLC31A2, CXCL2, CNGB3, ADGB, DNAI1, VWC2L, NPPA, IL12A, LRRC43, CMTM2, LDB3, KRT86, ATP1A4,
OXT, PTK6, PDCD1, SLC5A8, CFAP61, CASQ1, MUC1, KRT23, MUC5B, PAX3, BTK, ACOT1, PCDHB4, APLN, C8orf48, MRPL53, WNT3A, TBX15, MYO1G, VSTM2A, SCNN1G, OPRL1, SPINK13, EPM2A, TAS2R19,
RASSF6, CPLX3, SPHK1, STK31, RNF39, OIT3, PNOC, C11orf86, MAGED4, KCNE1, SPINT3, KCNRG, SFTPB, GNAT2, MS4A15, TMEM217, MOGAT3, DLX4, MAS1, NOTCH2NLB, C15orf62, HTR3E, MROH5, IL16, LOC124900192,
GPR132, PGLYRP2, ZNF862, NPFF, RASAL3, KLRF1, FOXC2, BDKRB2, DHFR2, JAML, PLAAT2, RAB6D, CFAP65, PHF24, SEPTIN14, GIPC3, MCHR2, CEACAM5, PROX2, MIA, C1orf162, GOLGA7B, PLEKHG7, CD274, SPOCK2,
CLEC12A, SLC6A2, SLC6A3, VWA5B2, XAF1, IGFL2, BSND, CABP4, GPR6, FPR3, LRIT3, CBLN3, PSAPL1, ZBTB16, PTGDR2, VIT, IFIT2, PRB4, PCDHA3, ISM2, CPED1, NUP50, EFCAB12, PLCD4, GAGE10,
BCL2L15, CERKL, LHX2, DQX1, CTSS, TSLP, NTN5, TMPPE, CCL25, GFI1B, TBC1D26, TMIGD2, FZD1, CYBB, PHOSPHO1, VAX2, ZNF366, EFCC1, IL17REL, GLOD5, MAP3K19, MAT1A, LY96, IL19, PCDH18,
ZCCHC12, TTC16, C20orf144, TBX1, UTS2R, RBM24, OCM, BAHCC1, SIGLEC11, TBC1D10C, OAZ3, AMH, SLC47A2, NIPAL4, KCNF1, SLC6A12, POU2AF1, UTS2B, STMND1, ITIH6, TEX29, ACADL, PITX2, FATE1, SFTA2,
LPA, GPRC6A, PLA2G2C, DNAH8, CHTF8, RHOJ, ITGAL, PRR29, SLC22A7, ZNF804A, SLC10A5, KRTAP5-9, CCDC87, NRSN1, DSPP, HIGD1C, SERPINB2, NKPD1, NNMT, CIB4, IGIP, SNTN, MSMP, PRAP1, APOL1,
GLT6D1, LST1, NUTM2B, CARD6, TSPAN16, PF4V1, ANGPTL3, GPR150, TGM4, PPP1R3G, SERPINB5, MRNIP, NRF1, TMEM74B, HYAL3, C1R, PIF1, ERCC3, ZNF746, ZNF646, NPIPA2, TTC7A, HLA-DMA, FLNA, KDM6A,
LHFPL5, SMARCA1, INTS15, KCNQ5, NCAPD3, SLC44A4, HDAC4, TMEM44, SAYSD1, POLH, NUP35, TARS1, PEG10, CSTF1, FAS, E2F1, SH3PXD2A, RTL6, GAPDHS, SAMD10, PHYHIPL, BEST2, TRIM72, PABPC4L, NEK1,
JARID2, XRCC2, CMTR2, MSL1, MTR, CYP2S1, CRYBG3, SPHKAP, BIRC5, RECK, ANXA5

Decreased expression (119):
- STX19 (syntaxin 19)
- PTPRN (protein tyrosine phosphatase receptor type N)
- ARHGEF25 (Rho guanine nucleotide exchange factor 25)
- OSMR (oncostatin M receptor)
- TP53INP2 (tumor protein p53 inducible nuclear protein 2)
- CNTN2 (contactin 2)
- CAMK1G (calcium/calmodulin dependent protein kinase IG)
- RASGRF1 (Ras protein specific guanine nucleotide releasing factor 1)
- ALDH1A1 (aldehyde dehydrogenase 1 family member A1)
- SCTR (secretin receptor)
- ANXA9 (annexin A9)
- DNAJB7 (DnaJ heat shock protein family (Hsp40) member B7)
- TGM6 (transglutaminase 6)
- SLC9A2 (solute carrier family 9 member A2)
- SCN7A (sodium voltage-gated channel alpha subunit 7)
- GYS2 (glycogen synthase 2)
- S1PR1 (sphingosine-1-phosphate receptor 1)
- CCDC81 (coiled-coil domain containing 81)
- ELAVL3 (ELAV like RNA binding protein 3)
- CES3 (carboxylesterase 3)
- PLVAP (plasmalemma vesicle associated protein)
- TLR3 (toll like receptor 3)
- ATXN7L2 (ataxin 7 like 2)
- CACNA1I (calcium voltage-gated channel subunit alpha1 I)
- SERF1B (small EDRK-rich factor 1B)
- GHRHR (growth hormone releasing hormone receptor)
- CCDC38 (coiled-coil domain containing 38)
- HLA-DPA1 (major histocompatibility complex, class II, DP alpha 1)
- FAM43A (family with sequence similarity 43 member A)
- NSG2 (neuronal vesicle trafficking associated 2)
- TFAP2E (transcription factor AP-2 epsilon)
- GRIN1 (glutamate ionotropic receptor NMDA type subunit 1)
- FAM50B (family with sequence similarity 50 member B)
- SPA17 (sperm autoantigenic protein 17)
- PCDHA11 (protocadherin alpha 11)
- SUPV3L1 (Suv3 like RNA helicase)
- STRC (stereocilin)
- BBS5 (Bardet-Biedl syndrome 5)
- HTR1B (5-hydroxytryptamine receptor 1B)
- BNC1 (basonuclin zinc finger protein 1)
- TERB1 (telomere repeat binding bouquet formation protein 1)
- DRC1 (dynein regulatory complex subunit 1)
- POGLUT1 (protein O-glucosyltransferase 1)
- SCARF2 (scavenger receptor class F member 2)
- RFX8 (regulatory factor X8)
- CDKAL1 (CDKAL1 threonylcarbamoyladenosine tRNA methylthiotransferase)
- CCDC192 (coiled-coil domain containing 192)
- CNPY3 (canopy FGF signaling regulator 3)
- FGFR3 (fibroblast growth factor receptor 3)
- GUCY1B1 (guanylate cyclase 1 soluble subunit beta 1)
- FAM162B (family with sequence similarity 162 member B)
- ERICH5 (glutamate rich 5)
- RPS24 (ribosomal protein S24)
- DGCR8 (DGCR8 microprocessor complex subunit)
- MPZL3 (myelin protein zero like 3)
- FUT1 (fucosyltransferase 1 (H blood group))
- TMEM9 (transmembrane protein 9)
- PCDHB15 (protocadherin beta 15)
- LARGE2 (LARGE xylosyl- and glucuronyltransferase 2)
- PROSER1 (proline and serine rich 1)
- HEATR4 (HEAT repeat containing 4)
- RASA3 (RAS p21 protein activator 3)
- NUP153 (nucleoporin 153)
- UQCRQ (ubiquinol-cytochrome c reductase complex III subunit VII)
- ZNF502 (zinc finger protein 502)
- TIMM50 (translocase of inner mitochondrial membrane 50)
- HIC2 (HIC ZBTB transcriptional repressor 2)
- LDLRAP1 (low density lipoprotein receptor adaptor protein 1)
- CTNNAL1 (catenin alpha like 1)
- DLST (dihydrolipoamide S-succinyltransferase)
- RORA (RAR related orphan receptor A)
- TDRD7 (tudor domain containing 7)
- GDF3 (growth differentiation factor 3)
- EFNA1 (ephrin A1)
- CNBD1 (cyclic nucleotide binding domain containing 1)
- IDO1 (indoleamine 2,3-dioxygenase 1)
- RPL18 (ribosomal protein L18)
- IFITM1 (interferon induced transmembrane protein 1)
- NDUFV2 (NADH:ubiquinone oxidoreductase core subunit V2)
- ADGRB2 (adhesion G protein-coupled receptor B2)
- RNF168 (ring finger protein 168)
- PHETA2 (PH domain containing endocytic trafficking adaptor 2)
- TOMM40L (translocase of outer mitochondrial membrane 40 like)
- VSTM5 (V-set and transmembrane domain containing 5)
- MTFR1L (mitochondrial fission regulator 1 like)
- LYSMD2 (LysM domain containing 2)
- ZNF222 (zinc finger protein 222)
- MYO15A (myosin XVA)
- ZSCAN1 (zinc finger and SCAN domain containing 1)
- CRYGS (crystallin gamma S)
- FBXW4 (F-box and WD repeat domain containing 4)
- GGNBP2 (gametogenetin binding protein 2)
- LASP1NB (LASP1 neighbor)
- ZNF2 (zinc finger protein 2)
- MAK (male germ cell associated kinase)
- UFSP2 (UFM1 specific peptidase 2)
- ZC3H8 (zinc finger CCCH-type containing 8)
- CYYR1 (cysteine and tyrosine rich 1)
- SNTG2 (syntrophin gamma 2)
- PIGT (phosphatidylinositol glycan anchor biosynthesis class T)
- KLHL12 (kelch like family member 12)
- ACSL3 (acyl-CoA synthetase long chain family member 3)
- SPON1 (spondin 1)
- SKA2 (spindle and kinetochore associated complex subunit 2)
- ZNF90 (zinc finger protein 90)
- TRMT112 (tRNA methyltransferase activator subunit 11-2)
- RAB3C (RAB3C, member RAS oncogene family)
- TMEM158 (transmembrane protein 158)
- RPS19 (ribosomal protein S19)
- POMP (proteasome maturation protein)
- PRKAR1A (protein kinase cAMP-dependent type I regulatory subunit alpha)
- NECTIN2 (nectin cell adhesion molecule 2)
- ECM2 (extracellular matrix protein 2)
- AHSA1 (activator of HSP90 ATPase activity 1)
- CCDC18 (coiled-coil domain containing 18)
- STOX1 (storkhead box 1)
- POLD1 (DNA polymerase delta 1, catalytic subunit)
- RAB43 (RAB43, member RAS oncogene family)
- SDHB (succinate dehydrogenase complex iron sulfur subunit B)

Gene set: PRADC1
protease-associated domain containing 1.  (NCBI Entrez Gene Database, 84279)
